Set: CPC004 HEPG2 6H-colforsin-10.0
Species: Homo sapiens
Database: Enrichr library LINCS L1000 Chem Pert
Set type: genes differentially expressed after treatment with a drug or compound
Resource: https://clue.io/

Up-regulated or higher (33):
ABCC6 ABCC8 ABHD5 AKR1C1 ANKRD36BP2 APOF ARHGAP1 B3GALT4 BAZ2A BBS4 BRCA1 CA5BP1 CASC3 CDC42BPA CDKN2A CTSL DDX27 ETHE1 GABRP GTF2E2 HAVCR1 HEBP2 HLA-DRA HTR3A KCNJ12
LINC01565 MNAT1 PSMA7 PTPRC PTPRF TBX10 TM9SF3 WASHC3

Down-regulated or lower (58):
ACO2, ADK, APBA1, ARIH1, ASB4, ASCC3, BMP10, BTD, CA4, CADM4, CAPN10, CCDC33, CILP, CLASP2, CLDN15, CLPP, CORO1A, COX7C, CPOX, CTNND1, CTTN, CYP51A1, DCP1A, DENR, DMWD,
DNAH6, DSG2, ELP4, EPOR, FEZ2, FIS1, FKBP1A, FRS2, GPATCH8, H4C4, HCN2, HDAC6, HESX1, HTR5A, IDS, INVS, ITGB3, KCNMA1, KIF5C, NPBWR2, NR2F6, NRXN2, PLEKHH3, PMPCA, PNLIPRP2,
PSORS1C2, RARB, RNF34, SLC14A2, SLC5A6, ST3GAL6, TJP1, ZNF329
